Organism: Homo sapiens
Source: Enrichr library LINCS L1000 Chem Pert Consensus Sigs
Set type: genes differentially expressed after treatment with a drug or compound
Resource: https://maayanlab.cloud/sigcom-lincs/#/Download

Up-regulated or higher (247):
CASD1, CFB, GNG11, ADCY9, ADAMDEC1, NCAM1, MEIS1, ACKR3, CRABP2, TAF2, JMJD6, S100A8, SOX9, PRDX3, LUC7L3, EXT1, CXCL10, RFX5, EIF4G1, CHRNA3, SATB2, CASP2, INSM1, ZNF532, ABL1,
CTSW, SUPV3L1, CA12, NOVA1, VTCN1, CA11, ITPRID2, BASP1, PARP8, MYO6, OLFML2A, PDZRN3, UQCRFS1, CPB1, GREM1, IFITM1, DLG1, SELENOT, VCAM1, RELN, ABCB1, FOXF1, MAP7, NRCAM, SMAD7,
FABP1, ITGB1BP1, GATM, GSTM3, SNRNP70, PNISR, CLU, MMP9, CLIC4, LRRN3, CTSG, ADAMTS1, LAMA5, PMP22, P4HTM, DNAJC12, ARHGAP29, FSTL1, EPB41L4B, CEACAM1, MAGEA3, SUB1, GPER1, KRT7, YEATS2,
EIF4A3, SLC75A1, SEMA6A, LSM8, PILRB, SLPI, SETBP1, GUCA2A, JCHAIN, TNFSF10, WDR7, ST6GALNAC5, LGALS3BP, ARL6IP5, FRMD4B, ZG16, MMP12, MAN2A1, MT1H, COL4A5, DLD, EFHD1, CXCL11, BHLHE41, CHD7,
LAPTM4B, IKZF1, CXCL9, SRGN, ASS1, ANKRD27, CP, G3BP1, LGALS1, PAXBP1, CHMP2B, ITM2C, CXCL14, KLK5, PCK1, PIP, PCP4, MT1G, LUC7L2, SCPEP1, SCGB1D2, KRT17, CPSF1, FNDC3B, FUBP1,
REG1A, EPS8L2, BCHE, CXCL6, LCN2, HLTF, MCTP2, CYP27B1, SST, RBM26, GOLGA8A, MKNK1, NTRK2, FARP1, MSL1, CLIC3, SERPING1, MAB21L2, MLLT3, PRSS21, VEGFC, ESR1, CCL5, CLCA1, CALR,
CXCL13, CLIC5, PDE1A, TG, ARMCX3, UBE2J1, TCIM, QPRT, SLC26A3, SGCE, LAMP5, ZBED2, NSG1, GGH, KRT14, GNAS, VPS13B, TPM4, EMID1, LY75, DMXL2, GCG, NRIP1, DCLK1, MT1E,
TSPAN12, AZU1, CRIP1, SIK1, ARID4B, CEACAM7, C3, AKR1B1, EIF2S3, SNAI2, PSMD2, PRKACB, GOLGA8H, PSMD5, POU2AF1, ELP1, PKM, ELANE, TRAF5, PLXNC1, MYB, PLPP2, RTN2, INTS8, TASOR,
VLDLR, KRT20, C1S, PUF60, PLAGL1, PSAT1, ERMP1, OLFM4, CFD, FCGBP, TNPO1, CXADR, OGT, LSM12, SCGB2A2, SEL1L3, REG1B, TNFAIP2, DOCK10, BST2, PDE2A, TPD52, CDK6, CXCL12, LIMA1,
UGT2B17, RND3, SRC, TOR1AIP1, NAT1, DUSP10, MAGEA6, C2CD5, CXCL1, MT1F, DACH1, PDE4D, DMTF1, REXO2, LPAR1, SERPINI1, EDRF1, SCARA3, PDGFD, HACD3, MXRA7, TBL1XR1

Down-regulated or lower (246):
HLA-DPB1, CD52, CDKN1B, BEX1, SFTPA2, PHLDA2, ARL6IP1, LAMP3, ANPEP, NADK, VCAN, SCGB1A1, INPP5F, CALCA, CHFR, PPT1, VAMP8, GRB7, MOCOS, PLBD1, MGLL, PRR7, HPCAL1, TMEM131L, CLDN18,
BCR, RAMP1, SLC11A1, FCGR2C, SLC5A6, CLEC4A, COPS7A, SLC27A3, TMPRSS2, CDC20, GPR183, MUC5AC, CD1B, ASGR2, CADM1, IMPA2, FMO3, SLC22A4, DNAJB1, ABHD2, LPCAT1, MNS1, AZGP1, DNTT, SMS,
RAD23B, TRIB2, MCUR1, AQP9, PAGE4, GTPBP8, BGN, SFRP4, PCYT2, FRY, CLEC7A, S100A10, FBXO11, CST3, GREB1, MGP, ALDH5A1, SRPX2, NID1, ELOVL5, CD93, IL7R, ZFP36L1, SLC6A14, FGFR3,
ALDH2, RNASET2, UAP1, STUB1, PTPRG, LYZ, EMP2, NPTX2, DAPK1, GPC3, TXNIP, ADO, TMC5, VWF, LPIN2, NUCKS1, SFTPB, GMPR, ATP6V1D, P3H2, SLC7A7, ALDH1A3, AREG, CTSE, TPPP3,
DPYSL2, COTL1, RBP4, TLR4, SFTPD, ASGR1, APOA2, PELI1, MYH10, FPR1, ATG101, SERPINF1, SFTPC, THBS4, CHRDL1, TCN1, GOT1, ALOX15B, ADGRF5, CDH1, CD1E, CSRP1, PHLDA1, OPN3, CD55,
C4BPA, CRISPLD2, CD36, PPOX, NEFH, FCER1A, CYP1B1, NACC2, ALB, PLEKHO1, NOTCH3, ALDH1A1, DKK1, ZBTB18, THBS2, TAGLN2, HELLS, SMYD2, ANXA1, UFC1, SERPIND1, GUK1, NLGN4X, GYPC, FOXO1,
FKBP5, BMP7, TM9SF3, KIAA0513, SKAP2, ABCC3, SPON2, PVALB, RNASE6, BPHL, S100A11, IL1R1, TLR7, INAVA, TSPAN8, ST3GAL6, AHSG, ICAM2, TFF2, F5, RNF128, DEPP1, PLLP, MAFB, PCDH17,
ENOPH1, PXMP2, TMT1A, CNPY3, EREG, S100A12, NUDT4, SNRNP25, ACOT7, PLN, CD59, FABP5, PPP2R3C, APOLD1, SERPINA1, TUBB2A, SELL, HLA-DQA1, PGC, AMMECR1, MAP4K4, OGN, C5AR1, XYLT1, RIN3,
RPS6KA2, TST, SUSD5, ZBTB16, APOA1, FAR2, GADD45B, ALDH3A1, DDAH1, NPIPB3, EGR2, MSMB, TUBB2B, SERINC5, GNMT, LSM5, CIT, GAREM1, BAG3, ARG2, GPX3, FGR, PDZD2, ACSL1, NR2F6,
MIPEP, MYL12B, WIPI2, CDS1, DLC1, APOB, ELOVL2, DCXR, STEAP3, LCK, RAD51C, CHMP4A, SERPINA5, EPS8, FABP7, SFRP1, TREM1, IFRD2, CYP4B1, VDAC1, ANXA10

Gene set: SD-8-006
